Set: MDS - Myelodysplastic syndrome C0026986 human GSE4619 sample 206
Species: Homo sapiens
Database: Enrichr library Disease Perturbations from GEO
Study: GSE4619
Set type: genes differentially expressed in disease samples or models against controls
Resource: http://www.ncbi.nlm.nih.gov/geo/

Up-regulated or higher (295):
SNHG6, PYGL, HLA-C, NFKBIA, UBE2L6, RAC2, HP, MX1, PMAIP1, OSBPL9, MIR155HG, GBP1, PSMA4, EIF4A1, RPS24, IRF9, RPLP0, WASIR1, OAT, RPS21, STAT1, KIT, NDUFS5, IFIT3, ARHGEF6,
TMEM230, ACTR3, CXCL10, CCNG1, C1orf54, TAP1, LSM7, SLIRP, VCAM1, ATP5F1B, SNHG8, NOL11, LMO2, PSMD14, TMED9, HLTF, NFKBIZ, PPA1, SMIM15, CSF2RB, RPS27L, MDH1, VAMP8, B3GNT2, ACYP1,
H2BC8, GNG10, SOD1, CYTL1, SNRPD3, FABP5, PSMC6, KLF6, PTGES3, PTX3, ZFAS1, GARS1, CHCHD7, SNX6, PDCD10, RAB1A, IFIT2, GLYR1, UQCRFS1, GSTM3, ARPC2, SRP14, CD69, HLA-DRB1, IFITM2,
MGST1, HSPA8, IRF1, GGCT, TXNIP, HSD17B11, EDF1, SNHG1, LCP1, PSMA1, RUMY4, BZW2, BMI1, TST, ATP5F1C, CCT3, YTHDF2, HOXA9, ITM2A, IFI44L, MRPS21, TOMM6, MEST, SRP9, DCAF6,
RPF2, GNL3, CLEC2B, PSMB9, DUSP2, H2BC12, HLA-F, DNAJA1, GTF3C6, ZCCHC8, HIGD1A, YBX1, ITGB2, ENO1, MAN1A1, JCHAIN, UQCRC1, IFI6, HDAC1, ADM, RBBP7, PLEK, NET1, INTS13, TYROBP,
CMPK2, GTF3A, HMGN3, COPS2, RPL34, H2AC19, IER2, ARL6IP5, RPS7, HBB, IFI16, SEPHS2, CREG1, DNAJC1, CCL3, MRFAP1, APEX1, SNRPD2, THOC3, MT-ND4, SNX3, NME1, MFAP1, PPBP, MT-ND3,
MT-ATP6, RPL36A, RAB13, CKS2, AHSA1, CORO1A, LDHB, MT-ND2, RPS26, PNRC2, HEBP1, TRIM22, DLK1, TIMMDC1, NDUFAB1, GTF2B, CFD, HBG2, NUP107, MRPS23, HLA-G, EPCAM, RPA2, PROM1, FAU,
BEX3, OAZ1, GOLGA8H, HSPD1, CHMP5, DYNLL1, LAP3, DDX1, UGP2, PLAC8, HBA1, TRBV27, BLOC1S2, RPLP0P6, IFITM1, NDUFA13, TDP2, TALDO1, FANCL, PSMB8, ADAR, PTTG1IP, MAPK6, GMNN, KHDC4,
C1QB, B2M, LTA4H, CCL4, CDKN1B, IFITM3, PTENP1, TNFSF13B, ZRANB2, GPX1, HNRNPC, NDUFB5, TSPOAP1, SCP2, ISG15, BOLA3, POLR2H, NDUFS6, RPS19, RPSA, ITM2C, GAR1, SDCBP, RNASET2, HLA-B,
CARD8-AS1, CCT8, PIM1, ATP5MK, CLIC1, ATP5PB, PSMB5, IFI44, AHR, COMMD8, EIF3H, MT-CO2, PITPNB, ASNSD1, SAT1, LAMTOR5, RBM4, ERH, IL1B, TRIAP1, MT-CO1, TXN, NDUFA8, CDC123, ANXA2,
GAS5, GCA, COX6C, MMADHC, HSP90AA1, MTIF2, NDUFA12, RPL11, ATP5MC2, BLVRB, HBD, C6orf62, IARS1, ITGAE, NARS1, CCNDBP1, SNRPG, RSRP1, HLA-A, MRPL18, EPSTI1, DSTN, RPS9, COMMD3, NCOA7,
EEF2, NOAZFP, RAN, SUMO2, HCLS1, NMI, TBC1D8, DRG1, TENT5A, UBE2E1, UQCRH, XAF1, HLA-DPA1, COPS5, NUDT5, NPM1, GBP2, CIAO2A, PRPF19, HLA-DRB5

Down-regulated or lower (305):
AKAP12, ANXA1, AREG, ARRDC2, ATP1B3, BABAM2-AS1, BACH2, BEX1, BHLHE40, BIRC2, BTBD3, BTG1, C16orf54, CA2, CAT, CCL5, CCNI, CD164, CD55, CD79B, CD81, CD83, CD9, CDC42SE2, CDCA7L,
CEBPB, CHST15, CHSY1, CIRBP, CLC, CPA3, CRELD2, CREM, CRHBP, CSRNP1, CSTA, CTSG, CTSL, CXCR4, CXXC5, CYFIP2, DDIT4, DDX5, DEFA3, DEK, DENND6A, DEPP1, DGKD, DNTT, DPYSL2,
DUSP1, EEF1A1, EEF1A1P9, EEF1B2, EEF1G, EGR3, EIF1, EIF3CL, EIF3D, EIF3E, EIF3L, EIF4G2, EIF4H, ELANE, ELK3, EPB41L4A-AS1, EREG, ETV3, EZH2, EZR, FAM13B, FAM43A, FOS, FOSB, FOSL2,
FOXO1, FTH1, FTH1P5, G0S2, GAB2, GABARAPL3, GDI2, GGTA1P, GNA12, GNA15, GPR183, GPX4, GUCD1, GUSB, H2AZ1, H3-3B, H3C10, H3P6, H4C3, HAUS4, HIF1A, HINT1, HMGB1, HMGB2, HMGN2,
HNRNPA1, HNRNPA1P10, HNRNPH1, HSPA1A, ID2, IER3, IGK, IGLL1, IMPDH2, INAFM2, IRF2BPL, ISG20, ITM2B, JOSD1, JUND, KLF10, KLF13, KLF4, KLHDC8B, LAPTM4A, LAPTM5, LBR, LDHA, LDLRAD4, LOC100507328,
LOC100507625, LOC100508591, LTF, LYZ, MACROH2A1, MAFF, MAGED1, MANF, MAP1LC3B, MAPK1IP1L, MAT2A, MCL1, MCM7, MCUB, MEF2C, METRNL, MIR1244-3, MIR23AHG, MKNK2, MME, MOAP1, MPO, MPP1, MS4A3, MSN,
MT-CO3, MTCH1, MXD1, MYADM, MYCBP2, MYL12A, NAP1L1, NBPF10, NBPF14, NBPF15, NCOA4, NOP53, NR3C1, NR4A2, NR4A3, ODC1, P2RY14, PABPC3, PAG1, PAIP2, PAN3, PARK7, PCBP1, PCDH9, PCNA,
PDE4B, PF4, PFKFB3, PHB2, PIK3AP1, PLAUR, PPIL3, PPP1R16B, PRDX1, PRG2, PSAP, PSME1, PTGS1, QARS, RANBP2, RASSF2, RCC2, RCSD1, RELL1, RGS1, RGS2, RILPL2, RNASE2, RNASEK, RPL10,
RPL10A, RPL13, RPL15, RPL21, RPL24, RPL27, RPL3, RPL30, RPL32, RPL35, RPL39, RPL4, RPL41, RPL5, RPL7, RPL7A, RPL9, RPLP1, RPLP2, RPN2, RPS14, RPS14P3, RPS16, RPS17, RPS27,
RPS3, RPS3A, RPS4X, RPS4Y1, RPS5, RPS6, RPS8, RRM2, RTL6, S100A8, SARAF, SCHIP1, SELL, SERPINB2, SGK1, SIK1, SKIL, SKP1, SLC25A5, SLC2A3, SLC7A5, SMAD1, SMAD7, SMAP2, SMIM3,
SOCS2, SPARCL1, SPTA1, SRGN, SRSF6, SRSF7, SSR2, STAU1, STK17B, SYAP1, SYNE3, SYPL1, TAF7, TARBP1, TAX1BP3, TBCA, TCERG1, TCF4, TENT4A, TIPARP, TMA7, TMEM123, TOP2B, TP53INP1, TPT1,
TREM1, TREML1, TRIM24, TRIM73, TRMT5, TSC22D1, TSC22D3, TUBA1A, TUBA1B, TUBA1C, TUBA4A, TUBB, TUSC1, TXNDC5, TYMS, UBE2D2, UFC1, UHRF1, UXT, VIM, VPREB1, VPREB3, VPS51, WDR45B, YBX3,
YPEL5, YWHAQ, YWHAZ, ZFP36L2, ZNF331
